# Etamsylate

Organism: Homo sapiens
Source: Enrichr library LINCS L1000 Chem Pert Consensus Sigs
Set type: genes differentially expressed after treatment with a drug or compound
Resource: https://maayanlab.cloud/sigcom-lincs/#/Download

Up-regulated or higher (245):
ABAT, ABCA3, ABHD2, ABHD6, ACAT2, ACTA2, AGTR1, ALDH3A2, ALDOB, ANP32B, APMAP, AQP3, AQP9, ARG2, ARHGAP22, ARHGDIB, ARL3, ASCL1, ASRGL1, ATP5F1E, ATXN1, BASP1, BBS4, BCAS1, BCHE,
BGN, BRINP3, C1QB, C4BPA, C5, CACNA2D2, CALB1, CANT1, CAST, CCDC88A, CCNB2, CCND2, CCP110, CD3D, CD4, CD7, CD8A, CDC25B, CDK6, CEACAM5, CHD9, CHN2, CHST1, CLOCK, CLTA,
CMTM6, CNPY3, COA3, COL4A5, COMMD8, COPS7A, CPB1, CST7, CTBP2, CTSC, CTSW, CUEDC1, CXCL9, CYP2A6, DAAM1, DCAF7, DCPS, DDAH1, DIPK1A, DLK1, DMTF1, DNAJB1, DNAJC12, DNAJC9, EDNRA,
ENPP4, ETV1, EXOSC4, EXPH5, FABP1, FAM120A, FARP1, FBP1, FGL1, FHOD1, FKBP5, FOXA1, GGCT, GLS2, GMDS, GNAQ, GNAS, GNE, GOLPH3, GRB14, GREB1, GRHPR, GRIA2, GTPBP8, GZMA,
GZMK, HAMP, HAO2, HGD, HMG20B, HNRNPH3, HOXB6, HOXC10, HOXC4, HOXC6, HS2ST1, HSPA1A, IARS2, ICA1, IDI1, IFT57, IGFBP1, IGFBP2, IL1RAP, INHBA, INSIG1, INSM1, ISOC1, KAT6B, KCTD12,
KLK11, KLRK1, KMO, LAMP5, LCK, LGALS3, LGR4, LIMCH1, LPCAT1, LYZ, MAGEA12, MAGEA3, MAP7, MAP9, MEIS1, MFSD12, MGP, MRPS16, MSMB, MTRR, MYBL1, NBL1, NFATC3, NFKBIB, NKX2-1,
NMRK1, NPY, NRIP1, NSUN6, OGG1, P2RX5, PAH, PAK1IP1, PALLD, PCGF2, PCNA, PCP4, PCSK1, PCTP, PDCD6, PIR, PITPNC1, PKN1, PLA2G4A, PLA2G7, PLGRKT, PNMA8A, PON3, PRKAR1A, PROM1,
PROX1, PRSS21, PSD3, PTPRN2, RAP2A, RETREG1, RHOBTB3, RPRD1A, RPRD2, S100A11, S100A6, SAP30, SDC2, SERPINA1, SERPINA3, SERPINB6, SETD6, SFTPA2, SFTPB, SFXN3, SGCB, SGK1, SGPL1, SH3YL1, SHLD2,
SIGIRR, SIX2, SKAP1, SLC16A6, SLC1A1, SLC27A2, SLC37A4, SLC39A6, SMARCA1, SMC1A, SOBP, SORD, SORL1, SPOCK2, SRD5A1, STAG2, STAG3, STC1, STEAP1, STUB1, STXBP2, TACC2, TBC1D31, TDO2, TEX10,
TFF1, TFF3, TLR4, TMEM100, TMEM14A, TMEM176A, TMEM176B, TMPRSS2, TOX3, TSEN2, TSPAN8, TTC38, TXN, USP22, WIPI1, WLS, WT1, XBP1, ZDHHC11, ZIC1

Down-regulated or lower (247):
DNAJB6, PERP, TENM3, AHNAK2, MX1, ARHGEF6, DNAJA3, STOM, MME, ADM, MET, EMC3, MT1G, SORBS1, AKR1B10, CX3CL1, CRYAB, VTCN1, S100A9, LTBP1, LOX, FSTL1, ZNF217, RND3, F2RL1,
STC2, CALU, GLIPR1, IGFBP6, HBB, AKR1C3, SLC16A1, SLC6A8, S100A7, DMD, MFGE8, TNFAIP2, RPS5, CIDEC, GJA1, ACTB, AXL, GBE1, S100A8, SPRR1A, C1R, DDIT3, ACKR3, PPP1R1A, FGFR1,
ACLY, COL15A1, AQP1, PLPP3, HBD, CD200, CITED2, CHI3L1, MT1E, DLD, ISG15, KRT1, RGS5, PXDN, TPD52L1, GAB2, DIO2, HSPB8, GPI, DYRK1A, SLC2A1, S100A12, KRT16, LAMC1, TKT,
DBN1, GPC4, IFIT3, DEPP1, LMO3, COX7A1, FBLN1, ADH1B, PLIN1, RBBP4, GPC3, FABP4, CDKN1C, UGCG, ZNF264, EIF5, PPL, CDH3, GYPC, MGRN1, KRT5, DCN, GMPR, LMOD1, TFPI,
FBLN2, CA2, PLAGL1, LMO4, GBP2, EIF1AY, JCHAIN, FZD6, ID3, COLEC12, SLC39A14, KRT6A, APLP1, FLNB, CNOT4, DENND5A, ATP2B4, CHPT1, SCD5, SST, SLIT2, BST2, CTSZ, JUP, HSPB7,
SAT1, TNFAIP8, CFD, NID1, CHRDL1, SERPINB2, RSAD2, CHAC1, OSMR, ENPP2, ID4, CXCL12, COL14A1, IFI6, SLC26A3, KDM5D, PALMD, G0S2, HEBP2, COL1A1, ITPR3, NLRP2, LDOC1, TIMP3, IVL,
TNFRSF12A, SPRR1B, KLF5, HBP1, HIRA, SATB2, FADS3, EPPK1, EHD2, LIPF, TMED5, EGR1, HPGDS, KRT17, GNAI1, TBX3, NDEL1, SOD2, UBE2I, LY6E, FN1, CD36, TIMP2, POLR2I, SPRR3,
KDM3A, KCNK1, PHF20, EIF2S3, SELE, SAMD4A, DSP, PLIN2, COQ8A, PI3, GSTM3, UCHL1, CAV1, ARPC1A, LBH, LPL, PHLDA3, SEMA3C, PLOD2, FXYD3, LY6D, CNTNAP2, CTSK, AKAP12, SPTBN1,
ATP6V1D, GKN1, SSPN, UGP2, ERP29, AK4, ACACB, C1S, CHST15, CHIT1, KRT14, LAMA4, FXYD5, PLBD1, GOLGA4, COG5, DUSP7, HSPG2, VWF, PRKAR2B, ZFP36L2, ID1, UBQLN2, ITGA7, OSER1,
B2M, EIF5A, DUSP5, GTF2B, CNN3, ZNF586, RAPGEF2, ADIPOQ, ADIRF, IER2, SCARB1, RBP4, MMD, DNAJB9, WTAP, C3, ABCC1, SERPINB9, SELENOW, MFAP5, HILPDA, GAL
